Organism: Homo sapiens
Source: Harmonizome dataset CMAP Signatures of Differentially Expressed Genes for Small Molecules
Set type: small molecule perturbation
Association: gene-small molecule associations by differential expression of gene following small molecule perturbation
Measurement: gene expression by microarray

Increased expression (99):
ABI3BP ACHE ALDH3B2 ANKMY1 AOX1 AP2A2 APBB3 AQR ARFGEF2 ARFRP1 ARHGAP44 ASPHD1 ATAT1 ATP2C2 BCAP29 BHLHE40 CCP110 CCR7 CDK5R1 CEP68 CHKB CLCN7 CLMN COL3A1 CPD
CSE1L CYP1A1 CYP26A1 CYP2A6 EDRF1 EPHA2 ERG28 ETAA1 FAM30A FHL1 FOXN3 FRMD4A GJB3 GM2A GMIP GRK5 H2AC14 HLA-J HPS1 ING4 INPP5B INSIG1 INTS6 IRF2BP1 ITGB4
LDLR LIMK2 LONP2 LTC4S MAFB MAFF MAX MBNL2 MINK1 MMP19 MPPE1 NAB2 NADK NEAT1 NF2 NFATC1 OASL OGFOD2 OSMR PACS1 PATJ PCM1 PCOTH PDK4 PDLIM5
PTGER3 RNF24 RNFT2 RPGR RRN3P1 SH2B1 SLC20A2 SLC7A11 SSPN SUN1 SYBU TMEM259 TNFAIP3 TNFRSF13B TOP3A TRIB2 TUT4 UTRN XK ZMYM2 ZNF324 ZNF442 ZNF589 ZNF710

Decreased expression (96):
ZKSCAN3, IMPACT, KIFC1, RAB3IL1, TMC7, MNS1, MBIP, SLC46A3, ANKRD28, B4GALT2, AGBL5, FCHO1, NR1D2, DYNC2H1, USP18, PARD6A, LIAS, FMO4, PIGL, SUPT5H, TBL3, STAG3L4, COPS7B, FAM53B, AIRIM,
PPAN, GRK3, PTPRU, ATF3, DDX43, H1-4, ZNF574, PNKP, RBM41, PLD3, GLMN, TAF1A, MKS1, ZNF562, SCAI, ICE2, GPR87, SMG1, FOXRED2, HAUS3, GDAP2, FXN, FAM86C1P, METTL4, RAD54L2,
SEMA4D, TRMT2A, SCMH1, RPL23AP7, MTCL1, ECHDC1, SNAI2, TDRD1, RSAD1, AMPD2, MAST4, GPR19, KIAA0894, BATF, ZBED8, CDK3, CFD, RNF126P1, VAV1, DEAF1, KLHL2, SLC2A4RG, EMD, TRAIP, AXIN1,
EVPL, SPATA7, KLHL27, RANGRF, DTWD1, FIP1L1, NR1H3, MAPK3, TULP4, KMT5A, LRRC20, LOC730101, NES, ERN2, ZNHIT2, ANKZF1, WWC2, ANKRA2, INCENP, FOCAD, RNF123

Gene list: amodiaquine-6224
